Sildenafil-420 mg/kg in Water-Rat-Liver-3d
Rattus norvegicus, Enrichr library DrugMatrix

Set type: genes differentially expressed in rat or human cells and tissues after a compound
Resource: https://ntp.niehs.nih.gov/drugmatrix/

Up-regulated or higher (359):
Acly, Hoga1, Slc22a18, Hacl1, Cldn3, Adh4, Aadac, Itih4, Atp6v1f, Atp5f1a, Sec11a, Sod1, Rnase4, Scp2, Gstt3, UGT1A6, Tmed2, A2m, Lyplal1, Ankrd13c, Rnaset2, Rps3a, Abhd8, Gcgr, Pacc1,
Gk, Eif3g, Grhpr, Tmem256, Fads1, Cd3d, Tacr1, Cdh1, Alad, Igfbp2, Nipsnap3a, Dph3, Nptxr, Slc22a7, Apcs, Adh1c, Clpx, Slc38a3, Nme1, Nipsnap1, Pacsin3, Pklr, Pgap6, Ran, Vmp1,
Plpp2, Slc40a1, Acyp1, S100b, Cp, Eif2s1, Bkgd, Perp, Fasn, Aldh6a1, Ik, Pfdn5, Psmb4, Cyp2c6, Cyb5a, Cyp2c22, Acaa2, Tmt1a, Ninj1, Trappc13, Farsb, Atp1b1, Mal2, Mmp2, Itpa,
Hmox1, Dnajc15, Kdelr1, LOC679725, Fth1, Cks1b, C1qbp, Cd63, Atp5mc1, Cyp3a18, Tmem183a, Stard10, Tprg1l, Lrp11, Mrps5, Tbca, Gchfr, Fndc3a, Cyp7a1, Acsl4, Atp5f1d, Ubl3, Vps29, Cpt1a, Rps19,
Mdh2, Nfib, Popdc2, Uox, Havcr1, Ndufb11, Pop5, Hpn, Herpud1, Pebp1, P4hb, Tln2, Mrps35, Klkb1, St3gal6, Kdelr2, Ssr2, Rpsa, Rack1, Gstm1, Gsta3, Nit1, Pcca, Ptgr1, Mtarc1, Stap2,
Abi1, Tfrc, Tuba1b, Atp5f1c, Fkbp1a, Pfdn1, Trap1, Ppa1, Nme2, Apoa2, Aox1, Asic3, Ca5a, Nedd8, Rbis, Rnf181, Nfe2l2, Cth, Rps11, Ltap1, Mrpl28, Sdhd, Tcp1, Fmo5, Adi1,
Haao, Rpl29, Abcc3, Cox18, Immt, Hprt1, Dhrs1, Tmem176a, Mmp14, Slco1a1, Slco2b1, Ebpl, Selenbp1, Slc10a1, Rdh11, Hspb8, Dpys, Prdx2, Me1, Psmd2, Ethe1, Hspe1, Adora3, Psma2, Fam98a,
Eef1b2, Mrpl17, Sc5d, Rpl39, Hnrnpk, Cisd1, Rbbp7, Tmem14c, Mrps12, Tardbp, Psme4, Dpyd, Tgoln2, Sec23b, Btf3, Ugdh, Pecr, Icam1, RGD1565157, Bckdhb, Tspan12, Usp5, Maob, Zfand6, Pfkfb1,
Pgcka1, Ghdc, Gamt, Msrb1, Kgd4, Bri3, Anpep, Rpl35a, Zc3h15-ps3, Rps17, Yipf1, Fahd2a, Mrps7, Rps6, Churc1, Trappc6a, Bsg, Psmd6, Decr1, Lamtor2, Psma6, Acaa1b, Rpl12, Rab5if, Cd14,
Serpina10, Rnf128, Pcbp1, Dram2, Shmt2, Emc3, Dnpep, Cox14, Pld2, Cstb, Mpst, Akr1c14, Ephx1, Fam111a, Pigr, Rbm3, Naxd, Rps20, Ibsp, Mrps31, Nqo1, Ivns1abp, Pex1, Rbp1, Hnrnpf,
Hnrnpm, Psma5, Pbld1, Pgrmc1, Slc2a2, Kcna2, Ywhah, Slc48a1, Zfp598, Adhfe1, Ndufa5, Gsr, Washc3, Bcap31, Cept1, Ndufb5, Mrps30, Mrpl43, LOC120101643, Upb1, Apoc1, Rps10, Copb2, Pabir1, Hadh,
Apoo, Slc2a9, Bet1, Fah, Rab21, Akr7a3, Arl1, Chst10, Slc37a4, Ehhadh, Atp5po, Tm9sf2, Dnaja2, Apoa1, Ftcd, Rpl18, Rdh16, Ddc, Pold4, Ppp1ca, Lrpap1, Phb2, Pitrm1, Macrod1, Cyp51,
Selenof, Ddx27, Plau, Sirt5, Aadat, Clybl, Txn1, Abcf2, Rps8, Hexa, Serpini2, Glyatl2, Psmc4, Cmc1, Ndufs2, Orm1, Psmc1, Nit2, Timm8a1, Dusp7, Gtf2h5, Nlgn2, Scn4a, Ppp2r1b, Gsta2,
Rpl23, Gls2, Mtarc2, Retreg1, Arf4, Mrpl16, Ca3, Polg2, Creg1, Cyp3a23-3a1, Cul3, Jade1, Cnn3, Vdac2, RGD1564906, Hibadh, Atp5pb, Erlin1, Fads2, C9, CES5, Abcb6, Afg3l2, Ak2, Vrk3,
Copz2, Mat1a, Mgat3, Sds, Vps51, Abcb11, Osbpl9, Akr1d1

Down-regulated or lower (241):
Abcc6 Acadl Acat1 Acsl1 Adipor2 Adra1b Adtrp Aif1 Akr1a1 Alas2 Alb Amacr Amfr Ang Apoa5 Apoe Arap1 Asgr1 Atp5mc3 Avpr1a Azgp1 Baat Bmal1 C1qa C1qb
C1qc C3 C4bpa Cavin3 Cbs Ccdc126 Ccdc47 Ccl6 Cd302 Cd74 Cfi Chmp5 Cib2 Cideb Clp1 Cmbl Comt Cops9 Cpb2 Cpn1 Crem Crym Csrp1 Ctdsp1 Ctss
Cuta Cxcl12 Cyp1a2 Cyp2c11 Cyp2e1 Cyp2f4 Cyp4f6 Dcxr Depp1 Dio1 Dlc1 Dnase1l3 Dynlt3 Eci3 Egfr Eif4g2 Eif5 Eln Enpp1 Ephx2 Etf1 Etfb F10 Fabp1 Fabp7
Fbp1 Fbxo9 Fcgrt Fcna Fermt2 Fetub Fez2 Fgb Flna Furin G0s2 G6pc1 Gabarap Gars1 Gbe1 Gc Gckr Gda Gjb1 Gnmt Gpat4 Hao2 Helz2 Hikeshi Hp
Hrg Hsd17b2 Hsd17b6 HSD3B Hspa5 Hspa8 Hypk Iah1 Idi1 Igfbp3 Insig2 Isca2 Itih3 Itm2c Jagn1 Kat2b Khk Pnp Kynu Lamp2 Lcat Ldha Ldhal1 Lipc LOC100125365
Lrp1 Map2k5 Mbl1 Mgat4b Mgst1 Mpc1 Mpp1 Mrps33 Mst1 Ndufaf8 Ndufb10 Ndufb8 Nedd4 Nr1h4 Nrep Nubp1 Osgin1 Ostf1 Pah Papss2 Pck1 Pdia3 Pdia4 Peli1 Pemt
Phlda3 Pitpnb Plac8 Plg Plpp3 Pmvk Pnrc1 Pon1 Ppp1r14a Ppp1r3c Prdx1 Prodh1 Prph Psmb3 Psmc2 Psmg1 Pts Pttg1ip Rarres2 Reln Retsat RGD1565889 Rida Rnf10 Rpl10
Rpl32 Rpl6 Rps15 RT1-Da Sap18 Sdc2 Sdhb Sec63 Selenop Sephs2 Serpina3c Serpina3m Serpina3n Serpind1 Serping1 Sert1 Shfl Slc19a2 Slc25a25 Slc25a30 Slc38a2 Slc39a8 Slpi Smim14 Smpd1
Snw1 Sparc Spp2 Sptbn1 Srd5a1 Srsf5 Stac3 Stmp1 Sult1a1 Sult1e1 Sult2a1 Sumo3 Swi5 Tagln2 Taldo1 Tmbim6 Tmem150a Tmem205 Tmem223 Tmem50a Tmem97 Tpt1 Tsc22d1 Tsku Tst
Tyrobp Ube2b Ugp2 Ugt2b15 Unc5a Urah Use1 Vdac3 Vkorc1 Vtn Wbp2 Wfdc2 Xpo7 Ypel3 Zfp36l1 Znrf1
